Set: JP1302
Species: Homo sapiens
Database: Harmonizome dataset DeepCoverMOA Drug Mechanisms of Action
Link: https://pubchem.ncbi.nlm.nih.gov/compound/540335
Set type: drug perturbation
Association: gene-small molecule associations by differential expression of gene following small molecule perturbation
Measurement: protein expression by mass spectrometry

High expression (99):
- TP53 (tumor protein p53)
- ITM2C (integral membrane protein 2C)
- NDFIP2 (Nedd4 family interacting protein 2)
- TMEM59 (transmembrane protein 59)
- C1QTNF3 (C1q and TNF related 3)
- ITM2B (integral membrane protein 2B)
- F5 (coagulation factor V)
- NCOA4 (nuclear receptor coactivator 4)
- CCDC158 (coiled-coil domain containing 158)
- ADIPOR1 (adiponectin receptor 1)
- INHBA (inhibin subunit beta A)
- CBR1 (carbonyl reductase 1)
- RNASE4 (ribonuclease A family member 4)
- F13A1 (coagulation factor XIII A chain)
- VTN (vitronectin)
- CCDC66 (coiled-coil domain containing 66)
- FN1 (fibronectin 1)
- CD63 (CD63 molecule)
- APLP2 (amyloid beta precursor like protein 2)
- BRD9 (bromodomain containing 9)
- APOE (apolipoprotein E)
- TSPAN3 (tetraspanin 3)
- APOB (apolipoprotein B)
- PLEK (pleckstrin)
- FHIT (fragile histidine triad diadenosine triphosphatase)
- F2 (coagulation factor II, thrombin)
- TIMP3 (TIMP metallopeptidase inhibitor 3)
- FGFR4 (fibroblast growth factor receptor 4)
- MMADHC (metabolism of cobalamin associated D)
- HGFAC (HGF activator)
- PRG4 (proteoglycan 4)
- PSEN2 (presenilin 2)
- NME4 (NME/NM23 nucleoside diphosphate kinase 4)
- QSOX1 (quiescin sulfhydryl oxidase 1)
- LRP10 (LDL receptor related protein 10)
- SLC39A3 (solute carrier family 39 member 3)
- CREG1 (cellular repressor of E1A stimulated genes 1)
- HAL (histidine ammonia-lyase)
- TNNI3 (troponin I3, cardiac type)
- IGFBP5 (insulin like growth factor binding protein 5)
- REV3L (REV3 like, DNA directed polymerase zeta catalytic subunit)
- TAX1BP1 (Tax1 binding protein 1)
- TNFRSF10B (TNF receptor superfamily member 10b)
- UBE2S (ubiquitin conjugating enzyme E2 S)
- HBA1 (hemoglobin subunit alpha 1)
- GLMP (glycosylated lysosomal membrane protein)
- CKM (creatine kinase, M-type)
- TMEM184C (transmembrane protein 184C)
- PLEKHB2 (pleckstrin homology domain containing B2)
- FSIP2 (fibrous sheath interacting protein 2)
- GCSH (glycine cleavage system protein H)
- IGFBP3 (insulin like growth factor binding protein 3)
- FAT2 (FAT atypical cadherin 2)
- TMC4 (transmembrane channel like 4)
- FOXM1 (forkhead box M1)
- HSPA8 (heat shock protein family A (Hsp70) member 8)
- TMOD2 (tropomodulin 2)
- EMP3 (epithelial membrane protein 3 (MAM blood group))
- CCDC57 (coiled-coil domain containing 57)
- KDELR2 (KDEL endoplasmic reticulum protein retention receptor 2)
- APP (amyloid beta precursor protein)
- TMEM260 (transmembrane protein 260)
- RHOD (ras homolog family member D)
- LYRM1 (LYR motif containing 1)
- KDELR1 (KDEL endoplasmic reticulum protein retention receptor 1)
- MCOLN1 (mucolipin TRP cation channel 1)
- TCOF1 (treacle ribosome biogenesis factor 1)
- TTN (titin)
- LINS1 (lines homolog 1)
- TGFB1 (transforming growth factor beta 1)
- SPINT2 (serine peptidase inhibitor, Kunitz type 2)
- ZNF618 (zinc finger protein 618)
- MAP1LC3B2 (microtubule associated protein 1 light chain 3 beta 2)
- SPPL2A (signal peptide peptidase like 2A)
- CCN2 (cellular communication network factor 2)
- SLC43A2 (solute carrier family 43 member 2)
- ESYT2 (extended synaptotagmin 2)
- TMPO (thymopoietin)
- PPP1R14B (protein phosphatase 1 regulatory inhibitor subunit 14B)
- SELENOW (selenoprotein W)
- ATP5F1B (ATP synthase F1 subunit beta)
- PCBD1 (pterin-4 alpha-carbinolamine dehydratase 1)
- SMO (smoothened, frizzled class receptor)
- BID (BH3 interacting domain death agonist)
- SLC39A8 (solute carrier family 39 member 8)
- SLC39A4 (solute carrier family 39 member 4)
- GOLM2 (golgi membrane protein 2)
- SLC7A5 (solute carrier family 7 member 5)
- METTL22 (methyltransferase 22, Kin17 lysine)
- SERINC1 (serine incorporator 1)
- SELENOI (selenoprotein I)
- CLU (clusterin)
- PPP1R11 (protein phosphatase 1 regulatory inhibitor subunit 11)
- AZGP1 (alpha-2-glycoprotein 1, zinc-binding)
- FHL1 (four and a half LIM domains 1)
- ZNF525 (zinc finger protein 525)
- IFNGR1 (interferon gamma receptor 1)
- BAHCC1 (BAH domain and coiled-coil containing 1)
- TNFRSF10D (TNF receptor superfamily member 10d)

Low expression (99):
- MT2A (metallothionein 2A)
- JUN (Jun proto-oncogene, AP-1 transcription factor subunit)
- H1-4 (H1.4 linker histone, cluster member)
- DUSP6 (dual specificity phosphatase 6)
- ID1 (inhibitor of DNA binding 1)
- H1-10 (H1.10 linker histone)
- KLF5 (KLF transcription factor 5)
- NOP16 (NOP16 nucleolar protein)
- TGIF1 (TGFB induced factor homeobox 1)
- PIWIL2 (piwi like RNA-mediated gene silencing 2)
- TIMM23 (translocase of inner mitochondrial membrane 23)
- TIMM23B (translocase of inner mitochondrial membrane 23 homolog B)
- NOVA2 (NOVA alternative splicing regulator 2)
- KMT5B (lysine methyltransferase 5B)
- TOB2 (transducer of ERBB2, 2)
- H1-5 (H1.5 linker histone, cluster member)
- GPANK1 (G-patch domain and ankyrin repeats 1)
- ZBED6 (zinc finger BED-type containing 6)
- NSA2 (NSA2 ribosome biogenesis factor)
- SURF6 (surfeit 6)
- FCF1 (FCF1 rRNA-processing protein)
- BHLHA15 (basic helix-loop-helix family member a15)
- RPF1 (ribosome production factor 1 homolog)
- H1-2 (H1.2 linker histone, cluster member)
- ZFAND5 (zinc finger AN1-type containing 5)
- UTP11 (UTP11 small subunit processome component)
- FEM1C (fem-1 homolog C)
- NR1D1 (nuclear receptor subfamily 1 group D member 1)
- DDX56 (DEAD-box helicase 56)
- PPP1R15B (protein phosphatase 1 regulatory subunit 15B)
- ANKEF1 (ankyrin repeat and EF-hand domain containing 1)
- RBIS (ribosomal biogenesis factor)
- CCDC137 (coiled-coil domain containing 137)
- HP1BP3 (heterochromatin protein 1 binding protein 3)
- DEDD (death effector domain containing)
- OSER1 (oxidative stress responsive serine rich 1)
- CEBPB (CCAAT enhancer binding protein beta)
- SCAND1 (SCAN domain containing 1)
- ODC1 (ornithine decarboxylase 1)
- GMNN (geminin DNA replication inhibitor)
- ARID5B (AT-rich interaction domain 5B)
- SLX9 (SLX9 ribosome biogenesis factor)
- UTP14A (UTP14A small subunit processome component)
- ZCCHC9 (zinc finger CCHC-type containing 9)
- H1-6 (H1.6 linker histone, cluster member)
- CCDC59 (coiled-coil domain containing 59)
- RRP36 (ribosomal RNA processing 36)
- PPRC1 (PPARG related coactivator 1)
- ZNF593 (zinc finger protein 593)
- KMT5A (lysine methyltransferase 5A)
- GPBP1 (GC-rich promoter binding protein 1)
- FRMD6 (FERM domain containing 6)
- FYTTD1 (forty-two-three domain containing 1)
- H1-0 (H1.0 linker histone)
- COQ4 (coenzyme Q4)
- FBXO5 (F-box protein 5)
- KLF13 (KLF transcription factor 13)
- DCAF13 (DDB1 and CUL4 associated factor 13)
- CREBZF (CREB/ATF bZIP transcription factor)
- ENC1 (ectodermal-neural cortex 1)
- ZNF518A (zinc finger protein 518A)
- TYSND1 (trypsin like peroxisomal matrix peptidase 1)
- POLDIP3 (DNA polymerase delta interacting protein 3)
- GNL3 (G protein nucleolar 3)
- MDM2 (MDM2 proto-oncogene)
- HNRNPA1 (heterogeneous nuclear ribonucleoprotein A1)
- HHEX (hematopoietically expressed homeobox)
- ZBED5 (zinc finger BED-type containing 5)
- RPL7L1 (ribosomal protein L7 like 1)
- NOP53 (NOP53 ribosome biogenesis factor)
- TRIB1 (tribbles pseudokinase 1)
- LGMN (legumain)
- MSX1 (msh homeobox 1)
- ZNF165 (zinc finger protein 165)
- ZBED2 (zinc finger BED-type containing 2)
- WDR46 (WD repeat domain 46)
- KCTD21 (potassium channel tetramerization domain containing 21)
- TMEM242 (transmembrane protein 242)
- KIF18B (kinesin family member 18B)
- RPS19BP1 (ribosomal protein S19 binding protein 1)
- H1-3 (H1.3 linker histone, cluster member)
- HOXB4 (homeobox B4)
- AEN (apoptosis enhancing nuclease)
- RSL1D1 (ribosomal L1 domain containing 1)
- ZXDC (ZXD family zinc finger C)
- PDCD11 (programmed cell death 11)
- NIFK (nucleolar protein interacting with the FHA domain of MKI67)
- CCNA2 (cyclin A2)
- JARID2 (jumonji and AT-rich interaction domain containing 2)
- ARHGAP11A (Rho GTPase activating protein 11A)
- HSF2 (heat shock transcription factor 2)
- MCL1 (MCL1 apoptosis regulator, BCL2 family member)
- NRIP1 (nuclear receptor interacting protein 1)
- NOL7 (nucleolar protein 7)
- CDC42EP3 (CDC42 effector protein 3)
- THAP1 (THAP domain containing 1)
- WEE1 (WEE1 G2 checkpoint kinase)
- ZFAND6 (zinc finger AN1-type containing 6)
- CDC25A (cell division cycle 25A)
